Gene list: ATP5MC2
Organism: Homo sapiens
Source: Harmonizome dataset CM4AI KOLF21J CRISPRi Gene Perturbation Atlas
Set type: gene perturbation
Association: gene-gene perturbation associations by differential expression of gene A following perturbation of gene B
Measurement: gene expression by RNA-seq
ATP synthase membrane subunit c locus 2 (NCBI Entrez Gene Database, 517)

Increased expression (219):
PIGZ, UGT1A8, OSGIN1, GSX2, ADTRP, OR2AG2, PTH2, SLC22A13, NEU4, GYPB, TSGA13, PGAM4, SIX2, LILRA6, NPAP1, FAM167A, CDH5, FAM180A, ZNF492, SCN2B, CD14, ANKRD34A, SPRR1B, PTGFR, ITIH3,
RTP3, FAM9B, PMCH, CLCF1, RNASE6, SNAI2, HOXB2, RHOJ, TMC3, VCX, NOTUM, TMEM72, LCN15, KCNE1, TMPRSS4, CLEC5A, NPIPA7, OXT, ATOH1, RBP4, TAS2R3, IRF2-DT, EIF2S3B, PTH1R, PCDHGA9,
SPI1, RHCG, STMN4, FMO2, SMLR1, DOK7, VSIR, CCDC9B, MAP3K4-AS1, CFAP97D2, GLYATL1B, IHO1, ODAPH, CLXN, LORICRIN, NSG2, DERPC, DYNAP, LTB, MMD2, DSG1, EDAR, CFAP99, RAB41, IZUMO4,
OR2A7, CPNE6, TBX20, ARHGDIG, THPO, CATSPER3, GPR87, TAS1R1, SAMD15, SAA2, TSPO2, CCR5, SLC12A3, RNF113B, PGC, P2RY6, POF1B, ERICH6B, CGB2, C17orf107, PYHIN1, ENTPD3, ZNF750, OR9Q1, MXRA5,
HPGDS, OR56A4, EVI2A, BTG4, ACSBG2, VAX2, SERPINB3, CST1, CDC20B, CEBPE, EXTL1, OTC, RGS11, BCL2L15, ADGRA1, IDI2, DNTT, MAP3K19, PCDHGB1, OR1B1, GOLGA8H, CCNI2, IL33, HLA-DQA1, CDCP2,
SLC36A3, OR51I2, FBXO40, TMEM88, ASCL5, ICAM5, ISLR2, CD22, WFDC13, POU5F2, ANXA8, ITGB3, TOPAZ1, SYCN, ABHD1, PSORS1C1, GOLGA8T, GH1, KIAA1210, LAMP3, LY6G5C, TGM3, FGR, BCL2A1, H4C11,
TEX11, DACT3, TCEAL4, DENND2A, PRB3, BEND3, DFFB, FTL, MPV17, PRSS50, UST, PPARGC1B, PRAF2, RPL24, KCNE5, CYB561A3, SLC16A11, NOXO1, LSMEM2, RAB40C, RFLNB, TMEM254, XPC, EEA1, RAG2,
ACAA2, POLR2G, GPR173, ABCG8, COXFA4L2, RIBC1, PIH1D2, HEATR3, GABRD, DERL2, CNOT10, DNAJB11, SPAG7, NTN4, FASTKD4, CLPTM1, SOAT1, CELA2B, SLC41A2, HADH, TMEM41A, MUC3A, TCF20, DBF4B, CAV3,
ZMIZ1, KLF3, FBXO25, CCDC174, SLC7A14, CCR10, ECH1, DDX1, CPVL, TMEM183A, RNH1, DYNLL2, RPL35A, DESI2, GUCY1B1, ERBB3, TSPAN6, CKMT1B, PPP1CC

Decreased expression (97):
BARX1, CD52, SPAG4, GLI3, FCRL5, ANAPC2, CA9, TBKBP1, ATP5MC2, NODAL, SFTPD, PCDHA5, GPR78, DUXB, NLRC3, SERPINA10, ADRB2, CCDC68, SPDEF, TNFAIP6, DPPA3, MFAP4, MYL5, TMOD4, EFCAB12,
NYX, FLRT3, RHCE, SLC22A8, ZNF441, ANKRD53, SVOP, CDH17, DHRS7, ATP10D, SMIM24, GLP1R, VCF1, THYN1, KLHL5, DDB1, PIP4K2A, SETD7, SHANK1, TMCO1, H3C8, ZNF383, CDKL4, CREG2, FARP1,
IL17RD, SRSF1, UBE3A, SLC25A32, RNFT1, IFT70B, LMNTD2, SIGLEC10, GPER1, CA7, RECK, PI15, CCK, FERMT3, CFAP73, SLC48A1, LY6G5B, SLC5A11, ZDHHC4, A2M, IFI16, SLC4A9, STK17B, STX3, TOX4,
HYKK, ZNF311, ADPGK, UPP2, HJURP, PEX12, GLIS1, HES4, PPP1R12A, SOCS3, CEP55, RBM39, ATG101, SLC38A10, UBE2Q2, TSNAX, MREG, AIDA, REC8, ZNF284, GATAD2A, ELL
